Organism: Homo sapiens
Source: Enrichr library Kinase Perturbations from GEO
Set type: genes differentially expressed after knockdown, knockout, mutation or overexpression of the named gene
Resource: http://www.ncbi.nlm.nih.gov/geo/

Up-regulated or higher (300):
ABCA3, ABCF1, ACOT2, ADD1, AFDN, AGPAT1, AHCYL1, AHDC1, ALDH2, AMMECR1L, ANKS1B, AP1G1, APP, ARFIP1, ARHGAP45, ARHGEF3, ARID2, ATF7IP, ATP4B, ATP5F1A, ATP8A2, ATRNL1, ATXN2L, B4GALT5, BLMH,
BMPR1A, BRAF, BTAF1, C5orf15, C6orf120, CA6, CABIN1, CALCRL, CALR, CAPN2, CAPNS1, CAPZA2, CAVIN1, CCR5, CDC42BPB, CDH13, CDK13, CEP15, CEPT1, CHAMP1, CHMP3, CIAPIN1, CLCNKA, CLPTM1L, CNPPD1,
COG8, CORO1C, CPD, CRAMP1, CSNK1D, CTDSP2, CTSF, CTTN, CUEDC1, CUL2, CYFIP1, CYLD, DAAM1, DAPK3, DBNL, DEGS1, DERL1, DGAT2, DHX38, DNAJB4, DNAJC5, DND1, DNM1L, DNM2, DOLK,
DPP8, DRG2, EDAR, EGFR, EHMT2, EMC3, EML6, EPB41L1, EPHB2, EPHB4, ESYT1, FAABTP, FAM135A, FAM163B, FAM184A, FAM76A, FANCD2, FERD3L, FJX1, FTO, FZD4, GAB1, GALNT13, GALNT7, GAREM1,
GBA1, GNA13, GNAI2, GNG12, GOLPH3L, GTF3C1, H19, HADHA, HARS1, HEATR5B, HIF3A, HPS3, HS1BP3, HSPA9, HYCC1, IDS, IFT57, IGF2, IL1RAP, ILF3, IQSEC1, IRF2BP2, IRGQ, KIAA1191, KLHDC3,
KREMEN1, LARGE1, LARS1, LGALS8, LGMN, LMBRD1, LRIG2, LRRTM2, MAEL, MAPK14, MARCHF6, MBD5, MCL1, ME2, METAP1, MID2, MLEC, MLF2, MMUT, MORF4L1, MRPS2, MRTFB, MTMR9, MTPN, NCKAP1,
NDRG3, NDUFS1, NEK1, NF2, NFATC2, NFKBIL1, NOTCH1, NRDC, NRXN1, NUP50, ODF2, OPA1, OPHN1, OSBPL9, PDHA1, PDIK1L, PDK2, PEX3, PHC3, PHF19, PHF2, PIM1, PLCB4, PLP2, PMP2,
PNMT, PNPLA8, POLD2, POLK, PPP4R1, PPT1, PRKAB1, PRKD3, PRKDC, PSD4, PTEN, PTGS1, PTP4A2, PTPRR, RAB10, RAB11FIP2, RAB2B, RAB8B, RAC1, RALGAPA1, RARA, RBMS1, RELCH, REM1, RFNG,
RHBDD2, RHOG, RNF44, RPL10A, RPL15, RPN1, SCAF8, SCAMP2, SCAP, SCAPER, SDF4, SEC24B, SEC24C, SELENOT, SEMA3B, SEMA6C, SETD5, SFXN4, SGMS1, SHC1, SHISA5, SIDT2, SIKE1, SIRT2, SLC12A4,
SLC19A3, SLC1A3, SLC25A25, SLC25A40, SLC25A44, SLC30A1, SLC30A6, SLC35E4, SLC35F5, SLC38A6, SLC40A1, SLC60A2, SLC67A2, SLC8B1, SMAP1, SNX13, SP110, SPMAP1, SPNS1, SPP2, SQSTM1, SRGAP2, SRP72, STAMBP, STAT2,
STK11IP, STOM, SUCO, SUN1, TAOK2, TBC1D15, TENM1, TGM6, THG1L, TMC5, TMEM165, TMEM167B, TMEM175, TMEM87B, TMIE, TMTC4, TNFAIP1, TNFRSF1A, TNKS, TOP2A, TPMT, TRIM25, TRRAP, TSC22D1, TSPAN6,
TSPAN7, UBE4B, UBR5, USP47, USP48, VCL, VPS13A, VPS33A, VPS41, WASHC5, WDR11, WDR26, WDR91, WWTR1, YIF1B, YIPF3, YTHDF1, ZBTB4, ZDHHC3, ZFAND5, ZFP69, ZKSCAN1, ZMIZ1, ZMYND8, ZNF251

Down-regulated or lower (300):
STAM, RPL28, ZBTB24, RCC1L, NOL8, UBA2, GTF2H5, TBPL1, ACAD8, RPS6, RPS17, PRMT1, EIF4E2, KANSL1L, ZFAND3, EME2, UBE2R2, GKN1, RPS10, ADISSP, MTFP1, G2E3, NXPH3, RPL38, PDCL3,
CGRRF1, ZBTB35, FGD3, TRMT10A, EBNA1BP2, SSBP1, RECQL, GRWD1, CASP8AP2, ANKRD10, REC8, MAVS, CMC4, GTF2H4, POLR1H, TIMCC, FBL, LUC7L3, DUT, WDR86, KLHL2, MEX3D, BIRC5, CENPN, TRIM27,
ERH, PPIA, YEATS4, PTH, DBF4, ZNF773, CEBPG, CXXC4, RBM22, RPA1, PPP1CA, EZH2, RALB, GTF2H1, PUM3, MCM7, WDR46, UNC50, CCDC88C, ZMYM1, XPO7, NT5C3B, RAD51AP1, NRBF2, NOP10,
NDUFA5, KIF22, USP16, SURF2, DCTD, DDX18, PFDN6, BUD23, MRPS5, SIAH2, RPS23, PES1, BRF1, KAZN, PPIF, NOL7, RPS5, TCEAL9, CCDC85B, TREML1, GRK6, LRRC42, CDHR4, DDX31, MED8,
GMPR2, ZNF768, FNDC4, FAM149B1, KRCC1, EEF1AKMT2, NDUFC1, RPL26, RPL27, RPL12, ZNF410, RNF34, FAHD1, HEATR3, CDC45, ZNF8, OAZ1, BCKDHB, ARMC1, RPL37A, RNF157, MTHFD1, RSL24D1, RRP8, REXO4,
ENHO, SNAPC1, RPL21, RAB11B, NDUFB10, EXOC4, RPL27A, MSANTD4, FBXO42, RCE1, RBMX2, RABEPK, CCNA2, BUB1B, ZSWIM4, RPS9, SEC61B, RAB5A, RPS7, NACA, MED10, MRPL19, CCNY, UCHL5, NOP16,
EXOSC8, CAMKK2, TRAIP, DUS4L, TSEN34, SNX24, GLYR1, EYA3, LTO1, NOP58, NFU1, HMCES, EID2, TBCA, PYURF, POLR2K, CCDC106, SOCS4, EXOSC9, RWDD4, RCN2, MAGOH, RBM15B, AKR1A1, KTI12,
ASAH1, LSM14B, CCDC71L, IDH3B, RPS8, RPL18A, SNRPB, LRRC14, UBQLNL, HP1BP3, LIMD2, ATP5PB, MIS18A, ATXN10, ZNF593, NDUFA12, PPM1M, RPL18, CCAR1, DDX47, KARS1, MMS22L, CDA, FKBP4, ITGB3BP,
NGDN, KHDRBS1, SYAP1, CMTR2, LARS2, RFC2, METTL13, RPS26, CCDC117, SRSF10, POLDIP3, CDADC1, TSLIG1, TELO2, POP1, DTD2, UQCC4, HDAC1, BRPF3, CYB5B, POLR3E, C9orf40, ZMYND19, CKS1B, ZNF226,
MAP2K6, PRP4K, PIMREG, DGKZ, CREBZF, RPS19, FIGNL1, FBXO3, ZNF213, LRR1, TEDC2, IL9R, SYCE2, AKR1B10, TIA1, RBM34, UCK2, KNOP1, HSPA14, KPNA2, SMARCAD1, SIMC1, RPL35, INTS13, PRELID1,
RPS28, PPIG, DTWD2, TFDP1, CPPED1, TRUB1, JPT2, SPCS1, TYW3, AUNIP, CIMIP4, RPS2, SEM1, LEKR1, MRM2, RPL13, DHRSX, UBE2M, DDX27, GOT1L1, CYTIP, PRDM16, TAF8, FASTKD3, STAT1,
POFUT3, RBM28, HPF1, VAMP5, TIMM44, PATL1, RPLP2, FBXO33, CLK2, NCOA5, RPS24, AFG2A, PGAM5, ARR3, POLR1F, ARFRP1, UBE2C, SIN3B, CENATAC, LZTFL1, ZFP14, SLC9A3, DNAJC2, MRPL3, MAGOHB

Gene set: TGFBR2_knockout_293_GSE46211
Study: GSE46211
